Gene set: CPC017 A549 24H-diphenyleneiodonium chloride-10.0
Species: Homo sapiens
Database: Enrichr library LINCS L1000 Chem Pert
Set type: genes differentially expressed after treatment with a drug or compound
Resource: https://clue.io/

Up-regulated or higher (68):
HS2ST1, DGCR6L, CMAS, GPR22, C1QB, NR1H2, HEBP1, CGGBP1, INPP5D, ARHGAP33, ASRGL1, BHMT2, CCHCR1, ASMTL, CRBN, FZD3, NR3C1, ABCA5, DTX2, ARHGAP26, MAP2K2, ALG12, CASC3, HBB, ERAP1,
FDX1, NCR3, ATF5, ASB4, MIA2, HLTF, CDK12, FOXC2, NMT1, AP1M2, ADA, ETF1, PCCB, DDIT4, KIF25, ZNF33B, ATP2B1, RTN3, EIF6, KBTBD2, ETV2, FBXO24, WASHC3, CCDC177, CCKAR,
LINC00472, DDB2, ATG9A, TBX10, CCL20, IL21R, HEMK1, ABI2, GNL3L, UBQLN2, EDEM3, PCK2, AHR, AAGAB, ABCA6, AGR2, TAX1BP1, CLU

Down-regulated or lower (80):
CDH18, TIMM17B, ATP5MJ, RAB27A, JMJD6, CRYBB1, CACNG1, CES3, ADAMTS7, GUCY1A2, ARAP3, IKBKE, ARL1, APPBP2, FERMT2, ATP6V1D, ETFB, ALOX12B, DEGS1, GAS7, OXCT1, BACH1, DBN1, GABRG2, FOLH1,
ACTB, MELK, DFFB, CD47, ALOX12, DAXX, ADCY1, ANKRD27, STAT5B, ELF5, NENF, NGRN, CD164, DUSP3, CDHR5, GAPDH, ASTN1, LAGE3, CDC14A, GNAS, ARSB, ASB1, ADH5, GFI1B, FRAT2,
COL5A1, CDC16, CALU, FRAT1, IL1B, DLX4, PTPRC, ANKLE2, FGFR2, GNPDA1, DCAKD, C7, ADGRE3, ANKHD1, CD86, C2CD2, EED, ACOT13, H2AC8, ALAD, CACNG2, KIFBP, ADAM5, ASXL1, TOR1A,
ACADL, EIF4EBP1, ARHGAP26, MYL9, ARHGEF40
